CPC006 MDST8 6H-BRD-A31107743-0.09
Homo sapiens, Enrichr library LINCS L1000 Chem Pert

Set type: genes differentially expressed after treatment with a drug or compound
Resource: https://clue.io/

Up-regulated or higher (98):
ADAMTS8, FSCN1, ZNF329, RBKS, CROCC, CDC14B, CHI3L1, UBE2C, NPM3, DTX3, CNTN1, SNAPC3, BUB1, APOL3, CHEK1, ATP2C1, ZWINT, GABBR2, MNAT1, APOL5, PRSS23, SDHAF3, SLC25A46, GINS3, FBXL12,
IL13RA1, AKR1C2, SLC38A6, ADH5, GAPDH, PUM2, JPT2, PTPRC, PLSCR2, SRPK3, RIMS2, CORIN, PODXL, ALG8, SLC29A1, COL8A2, CRLF2, DNAJB1, DLGAP4, PLXNB1, APOOL, PRKAG2, FYN, C5, EFNB1,
MAIP1, POP5, ADCY2, IL17RC, GDI2, SLC30A10, ABCD3, SMYD3, GRID2, ACSF2, ARID5A, LMO4, DCAF10, ACACA, CDKL1, CASP10, MYLK, SRGN, ASRGL1, GSTT1, EIF3M, CDH3, JMJD7, CTBP2, SPPL2B,
PLS1, SLC27A3, KCNMA1, CRIM1, ZWILCH, RACK1, FDFT1, SQLE, SSBP2, CDC14A, DSC3, KLHDC2, GPR31, ANP32A, CIB2, COPS7A, CCL25, APMAP, POLE2, GUF1, RBM15B, CHST5, POLD4

Down-regulated or lower (65):
- ACAA2 (acetyl-CoA acyltransferase 2)
- ADRA1A (adrenoceptor alpha 1A)
- AHCYL2 (adenosylhomocysteinase like 2)
- AICDA (activation induced cytidine deaminase)
- AIMP2 (aminoacyl tRNA synthetase complex interacting multifunctional protein 2)
- ALPG (alkaline phosphatase, germ cell)
- ANKRD10 (ankyrin repeat domain 10)
- ANKRD2 (ankyrin repeat domain 2)
- ARHGEF2 (Rho/Rac guanine nucleotide exchange factor 2)
- ASB8 (ankyrin repeat and SOCS box containing 8)
- ATF5 (activating transcription factor 5)
- ATP5MJ (ATP synthase membrane subunit j)
- ATXN7L1 (ataxin 7 like 1)
- BABAM2 (BRISC and BRCA1 A complex member 2)
- BAG4 (BAG cochaperone 4)
- BGN (biglycan)
- BHLHE40 (basic helix-loop-helix family member e40)
- BMP7 (bone morphogenetic protein 7)
- BRCA2 (BRCA2 DNA repair associated)
- BTBD7 (BTB domain containing 7)
- BUB1 (BUB1 mitotic checkpoint serine/threonine kinase)
- C2 (complement C2)
- CA4 (carbonic anhydrase 4)
- CALCRL (calcitonin receptor like receptor)
- CCDC88A (coiled-coil and HOOK domain protein 88A)
- CD164 (CD164 molecule)
- CHRNA5 (cholinergic receptor nicotinic alpha 5 subunit)
- CHST3 (carbohydrate sulfotransferase 3)
- COL10A1 (collagen type X alpha 1 chain)
- CR2 (complement C3d receptor 2)
- CYP17A1 (cytochrome P450 family 17 subfamily A member 1)
- DDX27 (DEAD-box helicase 27)
- DYRK1B (dual specificity tyrosine phosphorylation regulated kinase 1B)
- F11R (F11 receptor)
- FAM182B (family with sequence similarity 182 member B)
- FN1 (fibronectin 1)
- FOXG1 (forkhead box G1)
- FPGS (folylpolyglutamate synthase)
- FXYD5 (FXYD domain containing ion transport regulator 5)
- GAP43 (growth associated protein 43)
- GAPDH (glyceraldehyde-3-phosphate dehydrogenase)
- GTF3C2 (general transcription factor IIIC subunit 2)
- HDC (histidine decarboxylase)
- IFT81 (intraflagellar transport 81)
- IGFBP6 (insulin like growth factor binding protein 6)
- IL16 (interleukin 16)
- IMPG1 (interphotoreceptor matrix proteoglycan 1)
- ITIH4 (inter-alpha-trypsin inhibitor heavy chain 4)
- ITPR2 (inositol 1,4,5-trisphosphate receptor type 2)
- KLHDC8A (kelch domain containing 8A)
- LAMP5 (lysosome associated membrane protein 5)
- LOC440434
- LRP3 (LDL receptor related protein 3)
- MAPKBP1 (mitogen-activated protein kinase binding protein 1)
- NALF2 (NALCN channel auxiliary factor 2)
- PGM5 (phosphoglucomutase 5)
- PIK3R3 (phosphoinositide-3-kinase regulatory subunit 3)
- PPP1R7 (protein phosphatase 1 regulatory subunit 7)
- PRAF2 (PRA1 domain family member 2)
- RAB11FIP2 (RAB11 family interacting protein 2)
- SPAG7 (sperm associated antigen 7)
- STK39 (serine/threonine kinase 39)
- TBPL1 (TATA-box binding protein like 1)
- XBP1 (X-box binding protein 1)
- ZSCAN32 (zinc finger and SCAN domain containing 32)
